TRIOBP
Homo sapiens, CM4AI KOLF21J CRISPRi Gene Perturbation Atlas, Harmonizome

Up-regulated genes (225):
AANAT, ABCG5, ABHD1, ACE2, ACKR3, ADAM33, ADAMTSL5, ADGRL4, AGAP2, AKNAD1, ANGPTL5, ANKK1, APOA5, APOBEC3H, AQP1, ARMCX5-GPRASP2, ARPC5, ASPDH, ATOH1, AVP, BDKRB1, BHLHA9, BIRC2, BOD1L2, C10orf105,
C20orf144, C20orf204, C22orf42, C2CD4A, C5orf24, C6orf52, CCDC8, CCDC92, CCR10, CD1C, CD38, CDKAL1, CELF3, CER1, CERKL, CES3, CH25H, CHAD, CIDEA, CIRBP, CLCF1, CLDN34, CLEC14A, COL14A1, COXFA4L3,
CPA4, CPED1, CREG1, CRIP1, CRYBB2, CSNK2A3, CXCL2, CYP3A43, CYP4F12, DDX60, DEFB106B, DEFB108B, DEFB131B, DMTN, DNAAF1, DQX1, DUOXA1, EDN3, EIF5, ELAVL4, EVL, EYA1, F10, FAIM2, FAM228A,
FBXO39, FCRL2, FGF1, FGF16, FGFBP1, FJX1, GAL, GAL3ST2, GART, GAS2L3, GHITM, GKN2, GLIPR1L1, GPR35, GPR62, GRIK5, GSTT2B, GYPE, GZMM, H2AC1, HAS1, HDC, HEPACAM, HIGD2B, HIVEP2,
HJV, HMX1, HOXC13, HPR, HSD17B1, HTR1B, IFIT1B, IGSF5, IL16, IRF5, IRX1, ISM2, KLHL41, LOC102724877, LOC124903372, LTBP2, LY6L, LYVE1, MAOA, MED9, METTL21C, MINAR1, MIP, MMP13, MRC1,
MRPL1, MUC1, MYOCOS, MYOM2, MYORG, MYRF, NDP, NDST2, NEDD8, NFE2, NMBR, NPIPB2, NTRK1, NXPE4, OIT3, OR13A1, OR5H14, OSR2, OTP, OVCH2, PABPC1L, PCDHA11, PCDHGA3, PDCL2, PEX12,
PHETA2, PITX3, PIWIL3, PLCXD3, POLR2I, POLR3G, POU2AF1, POU4F1, PPP1R3A, PRPH, PRSS33, PSD4, PTCD1, R3HCC1, RAB36, RAD51AP2, RHD, RNASE9, ROM1, RPL19, RSPH1, RTL5, RXFP2, S100A14, SEL1L2,
SERPINB8, SESTD1, SFTPB, SH3TC1, SHC4, SKOR2, SLC22A25, SLC45A4, SLC8A3, SLFN11, SMIM17, SNRPD1, SOAT1, SPAG6, SPATA46, SPDYE8, SPRN, SYNGR4, TACSTD2, TBXT, TDRD9, TG, THPO, TINAG, TMEM132C,
TMEM176A, TMEM40, TMEM44, TMEM67, TMEM88, TMPRSS9, TNFSF15, TPSAB1, TTL, TUBB1, UBXN2B, UNC5D, VSIG8, VWA7, WDR87, WFDC13, YBX2, YY2, ZBTB42, ZNF441, ZNF541, ZNF556, ZNF582, ZNF804B, ZNF843
